Gene list: Genes Down-Regulated In HD Markers In Mouse BV2 Cells GSE54443
Species: Homo sapiens
Database: Enrichr library HDSigDB Human 2021
Study: GSE54443
Set type: gene signatures collected for Huntington's disease research
Resource: https://www.hdinhd.org/

Genes (98):
- ARMC10 (armadillo repeat containing 10)
- DAO (D-amino acid oxidase)
- LTK (leukocyte receptor tyrosine kinase)
- CTAGE1 (cutaneous T cell lymphoma-associated antigen 1)
- KRTAP10-5 (keratin associated protein 10-5)
- PKD2L1 (polycystin 2 like 1, transient receptor potential cation channel)
- SAMD10 (sterile alpha motif domain containing 10)
- PCOLCE (procollagen C-endopeptidase enhancer)
- HIC1 (HIC ZBTB transcriptional repressor 1)
- CCDC150 (coiled-coil domain containing 150)
- MFSD2B (MFSD2 lysolipid transporter B, sphingolipid)
- TTN (titin)
- KRTCAP3 (keratinocyte associated protein 3)
- ANGPTL7 (angiopoietin like 7)
- DRC3 (dynein regulatory complex subunit 3)
- ZNF333 (zinc finger protein 333)
- LRRC37B (leucine rich repeat containing 37B)
- VSIG1 (V-set and immunoglobulin domain containing 1)
- SLC44A3 (solute carrier family 44 member 3)
- COL6A5 (collagen type VI alpha 5 chain)
- ZC3H12D (zinc finger CCCH-type containing 12D)
- DNAI3 (dynein axonemal intermediate chain 3)
- LRRC37A3 (leucine rich repeat containing 37 member A3)
- SH2D2A (SH2 domain containing 2A)
- PEX5 (peroxisomal biogenesis factor 5)
- SH3BGR (SH3 domain binding glutamate rich protein)
- MTMR11 (myotubularin related protein 11)
- PRG4 (proteoglycan 4)
- RNF182 (ring finger protein 182)
- MAGT1 (magnesium transporter 1)
- HBA2 (hemoglobin subunit alpha 2)
- CA5B (carbonic anhydrase 5B)
- TSTD1 (thiosulfate sulfurtransferase like domain containing 1)
- MET (MET proto-oncogene, receptor tyrosine kinase)
- TMEM25 (transmembrane protein 25)
- COL2A1 (collagen type II alpha 1 chain)
- MIA2 (MIA SH3 domain ER export factor 2)
- PLCH2 (phospholipase C eta 2)
- FAM246B (family with sequence similarity 246 member B)
- SNCB (synuclein beta)
- ZNF750 (zinc finger protein 750)
- FAM246C (family with sequence similarity 246 member C (gene/pseudogene))
- DMXL1 (Dmx like 1)
- LRRC37A2 (leucine rich repeat containing 37 member A2)
- KRTAP10-12 (keratin associated protein 10-12)
- CRYGN (crystallin gamma N)
- PLEKHS1 (pleckstrin homology domain containing S1)
- CTAGE15 (CTAGE family member 15)
- MSRB3 (methionine sulfoxide reductase B3)
- CSPG4 (chondroitin sulfate proteoglycan 4)
- SLC13A4 (solute carrier family 13 member 4)
- KRTAP10-4 (keratin associated protein 10-4)
- PDLIM5 (PDZ and LIM domain 5)
- ASCL2 (achaete-scute family bHLH transcription factor 2)
- ZNF136 (zinc finger protein 136)
- DNAH10 (dynein axonemal heavy chain 10)
- GNMT (glycine N-methyltransferase)
- CCDC54 (coiled-coil domain containing 54)
- IQCH (IQ motif containing H)
- PTPN13 (protein tyrosine phosphatase non-receptor type 13)
- KRTAP10-10 (keratin associated protein 10-10)
- CTAGE9 (CTAGE family member 9)
- CTAGE8 (CTAGE family member 8)
- ACOT6 (acyl-CoA thioesterase 6)
- FAM246A (family with sequence similarity 246 member A)
- EIF2S3 (eukaryotic translation initiation factor 2 subunit gamma)
- PTPRN2 (protein tyrosine phosphatase receptor type N2)
- ADD2 (adducin 2)
- CPN1 (carboxypeptidase N subunit 1)
- KRTAP10-1 (keratin associated protein 10-1)
- EIF2S3B (eukaryotic translation initiation factor 2 subunit gamma B)
- COLEC11 (collectin subfamily member 11)
- KRTAP10-2 (keratin associated protein 10-2)
- CELF5 (CUGBP Elav-like family member 5)
- SERPINA3 (serpin family A member 3)
- HBA1 (hemoglobin subunit alpha 1)
- FCRLA (Fc receptor like A)
- CTAGE6 (CTAGE family member 6)
- SV2C (synaptic vesicle glycoprotein 2C)
- GRIA1 (glutamate ionotropic receptor AMPA type subunit 1)
- CYP2S1 (cytochrome P450 family 2 subfamily S member 1)
- FUOM (fucose mutarotase)
- CLEC1A (C-type lectin domain family 1 member A)
- PTPN3 (protein tyrosine phosphatase non-receptor type 3)
- MIR101-1 (microRNA 101-1)
- KRTAP10-9 (keratin associated protein 10-9)
- CTAGE4 (CTAGE family member 4)
- KRTAP10-6 (keratin associated protein 10-6)
- HES2 (hes family bHLH transcription factor 2)
- LRRC37A (leucine rich repeat containing 37A)
- KRTAP10-11 (keratin associated protein 10-11)
- KL (klotho)
- PLXNA3 (plexin A3)
- TEX38 (testis expressed 38)
- BPIFB9P (BPI fold containing family B member 9, pseudogene)
- KRTAP10-8 (keratin associated protein 10-8)
- KRTAP10-3 (keratin associated protein 10-3)
- PDZD9 (PDZ domain containing 9)
